Experiment: TFAP2C KO MOUSE GSE45941 CREEDSID GENE 1490 UP
Species: Mus musculus (genes given as human orthologs)
Database: ChEA3 benchmark signatures
Content: genes that go up after a single transcription factor is knocked out, knocked down or overexpressed (GEO study)

Genes (250):
ABCA1, ACCSL, ACTN3, ADAM23, AHNAK2, AK7, AKR1B10, AMHR2, AMPD3, ANKRD35, ANXA4, ANXA8, APELA, ARHGAP8, ARMCX1, ATP1B2, B2M, BACH2, BBS2, BHLHE40, BNIPL, CADPS2, CALCA, CASS4, CAT,
CBR3, CCN2, CCND1, CD81, CDC42SE1, CDHR1, CEACAM1, CELF4, CFP, CHD7, CHKA, CISD3, CITED2, CLTB, COBL, COCH, CRIPTO, CRMP1, CTH, CTSW, CTXN3, CYP26A1, CYYR1, DCAF12L1, DCBLD1,
DDIT4L, DEF6, DGKH, DMTN, DNMT3B, DNMT3L, DPYSL3, DSE, EBF1, EGR1, ENAH, ENOX1, EPHA2, EPPK1, ERAS, F2R, F2RL1, FBXO32, FEZ1, FGF17, FGF4, FGFBP1, FGFBP3, FKBP10, FOS,
FOXP1, FRMD5, FSTL1, G0S2, G3BP2, GAP43, GASK1B, GBP2, GBP3, GBP7, GBX2, GFOD1, GFPT2, GINS2, GLI1, GLI2, GLUL, GOLM1, GPC4, GPX7, GRB10, GRTP1, GSTT1, GSTT2, HAL,
HAS2, HCK, HEBP1, HES1, HHEX, HK2, HOXA1, HOXA5, HOXB1, HSD17B14, HSPB8, HYAL1, ID1, ID4, IGF2BP2, IGIP, INSYN2B, IQGAP2, IRAK3, IRF2BPL, JUP, KDELR3, KDM2B, KLF4, KLF9,
LAMA1, LAPTM5, LDHA, LEFTY1, LEFTY2, LGALS3, LPAR4, LRP2, LRRC2, LY75, MAP1B, MCF2, MCTP2, MED13L, MIA, MICAL1, MPZL2, MRAS, MYO18A, MYO1F, MYRF, NAPEPLD, NCOA7, NDRG2, NEFL,
NEUROD1, NID1, NNAT, NR0B1, NR1I4, NUAK2, NUPR1, OLIG3, OTX2, P3H4, PALM2AKAP2, PATL2, PCOLCE, PDE1B, PDZK1, PGAP4, PHF21A, PIR, PLA2G1B, PLAGL1, PLCD3, PLCE1, PLIN3, PLTP, PMEL,
PNMA2, PNP, POU4F2, PPP1R1A, PROS1, PRPS1, PRPS2, PRSS8, PRUNE2, PSRC1, PTPRVP, QSER1, RGS19, RIPPLY3, RND3, RTKN, S100A10, SACK1H, SCGB3A1, SEMA4A, SERPINE2, SFRP1, SFRP2, SFXN1, SGK1,
SHISA2, SLC27A2, SLC47A1, SLC6A15, SLC6A8, SLC7A3, SLCO4A1, SMAGP, SMARCA1, SNHG11, SNX24, SPP1, SPTA1, STMN2, TCF7L1, TCF7L2, TCFL5, TEK, TENM3, TENM4, TET2, TFEB, TGIF1, TGM1, TMEM154,
TMEM88, TNFSF13, TNS3, TRH, TRIM2, TRIM63, TRPS1, TSPAN5, TSPYL3, TSTD1, TUBB2B, UHRF1, UPP1, URAHP, VEGFC, VWF, XAF1, XKR5, ZDBF2, ZFHX3, ZFP36L1, ZFP57, ZIC2, ZIC5, ZMAT4
